Gene set: SUCNR1 knockdown 96h HA1E
Species: Homo sapiens
Database: Enrichr library L1000 Kinase and GPCR Perturbations
Set type: genes differentially expressed after knockdown, knockout, mutation or overexpression of the named gene
Resource: https://clue.io/

Up-regulated or higher (300):
AASDHPPT, ABL1, ACO2, ACOX2, ACTR1B, ACTR8, ACVR1B, ALDH2, ANKMY2, ANKRD13C-DT, ANKRD6, APOBEC3G, ARHGAP1, ARHGAP32, ARHGAP6, ARHGEF12, ASH1L, ATAT1, ATG10, ATP5PF, AVPR1B, B4GALNT1, BICRA, BRD4, C14orf93,
C2CD3, C5, CAMTA2, CAPN10, CARF, CASP1, CBX8, CCDC33, CCKAR, CCNE2, CCT6B, CD247, CD52, CD58, CDH3, CEBPB, CEBPD, CEP112, CEP135, CEP290, CERS6, CETN1, CFAP46, CIAPIN1, CIITA,
CINP, CLDN14, CLEC4E, CNOT8, COL4A4, COX6A2, CRELD1, CRYAA, CRYBB2P1, CRYBG2, CRYBG3, CTNNA3, DDA1, DDIT3, DDO, DDX31, DDX49, DEFB126, DGUOK, DHTKD1, DLGAP4, DLL3, DOCK5, DOP1A, DVL3,
DYRK1B, E2F1, E2F2, EGF, EGR4, EIF1, EIF4E2, ELF2, ENGASE, EPPIN, ERGIC3, ERMAP, FAM106A, FAM204A, FAM76A, FANCI, FBXO4, FBXO46, FDXR, FERRY3, FEZ2, FLJ20712, FMO5, FOXI1, FOXJ1,
FOXO1, FOXRED2, FRAT1, FSCN3, FUT5, GAPDH, GAS2L1, GFRA4, GLUD2, GNB5, GOLGA5, GOSR1, GPX5, GSK3B, GTPBP1, HBZ, HEBP1, HERC3, HLA-DRA, IDH2, IK, IL13RA1, IL22, INE1, INSL6,
INVS, IQSEC1, ITPKC, JMJD6, KCNA10, KCNK13, KIAA0930, KIF3B, KIF5B, KIF5C, KIR2DL2, KIR2DL5A, KLHDC10, KLHL21, KRTAP2-4, LAGE3, LCAT, LCOR, LEP, LMAN2, LOC100131510, LOC100506469, LOC441204, LSR, LYPD3,
MAB21L1, MACIR, MAGEA1, MAGEC1, MAGEF1, MAP3K20, MAP3K3, MARCHF1, MAS1, MB, MBNL2, MDM2, ME3, METAP1, METTL9, MGC2889, MMP24, MPC1, MPP2, MRM3, MST1, MTRF1, MTUS2, MYL12A, MYO15A,
N4BP1, NBR2, NCR1, NDOR1, NIPBL, NKIRAS2, NOL10, NOX3, NPY4R, NRBP1, NT5M, NUP155, OBP2A, OPRPN, OR10H3, OR7E19P, OSBP, PAXIP1, PCDHGA9, PDE1C, PDPK1, PLEK, PLIN1, PLXNB2, PMFBP1,
POLDIP3, POLG, POU2F1, PRB3, PRCP, PRPH2, PSG11, RAB27A, RAC1, RAD51B, RANBP1, RAPGEF1, RARA, RARB, RASAL2, RBP1, RBP4, RHBG, RIMS2, RNF185, RNF40, RNF6, RPAIN, RPE65, RPGRIP1,
RRP12, RTF1, RUSF1, SAYSD1, SCN10A, SEL1L, SELE, SEMA4G, SEPTIN2, SERPINB3, SF3B4, SH2B3, SH3BP4, SLC1A5, SLC4A1, SLC6A1, SLC7A2, SLC7A4, SMAD5, SMAP1, SMCO4, SNW1, SOS2, SPACA1, SPG21,
SPINT3, SRC, SSX2IP, ST3GAL2, STAR, STAT5A, STATH, STRADA, STRN4, SUPT7L, SYNPO2L, SYT13, TAS2R1, TDRD1, TF, TFIP11, THRB, TIAM2, TLR3, TMEM74B, TMPRSS6, TP53I11, TPM1, TRADD, TRAF3IP2,
TRAPPC4, TRIL, TRIM26, TRPC2, TUBA1B, TUBB1, TXN2, TXNL4B, UBA6, UFSP2, USE1, USP29, USP9X, VPS35, WDR11, WDR62, WRN, ZBTB40, ZFAND3, ZMIZ2, ZNF205-AS1, ZNF318, ZNF391, ZNF529, ZNF576

Down-regulated or lower (300):
ABCB11, ACAP1, ACHE, ADAM17, ADAM18, ADAM2, ADAM20, ADAMTSL2, ADAMTSL3, ADCYAP1R1, ADRA1D, AGBL3, AGPAT2, ALPI, AMPD3, AP4E1, AP4S1, APOA1, ASCL3, ASMT, ATF7IP, ATG16L1, ATP2B3, ATP8B2, BCL2L10,
BHLHE41, BTNL3, C11orf58, C12orf43, C1orf35, C22orf31, CACNA1G, CAMKMT, CAND2, CARD10, CASKIN2, CASR, CCDC144A, CCNT1, CDC25A, CDK13, CDK2AP1, CDKN2A, CDYL, CHRNB3, CHRNE, CKAP5, CLDN16, CLDN9, CLIC4,
CMA1, CMTR1, CNKSR2, CORO7, CPLX2, CRYBB3, CRYGC, CSNK1G1, CT55, CUL5, DCAF8, DHCR24, DIRAS2, DND1, DNM1, DOCK6, DOLPP1, DPP3, DUX4L8, EDC4, EDEM3, EEF1AKMT2, EEF1G, EFCAB6, ELAVL2,
EMID1, EMX1, EXD3, EXTL1, EXTL3, FAM149B1, FGF3, FOLH1, FOXD3, FOXL1, FOXN1, FSTL1, FXN, GARNL3, GCLM, GDAP1L1, GEMIN4, GEMIN7, GGA2, GGTLC2, GHSR, GLMN, GOLGA2P5, GPBP1L1, GPN2,
GPR176, GRIN2C, GRINA, GSTT4, H1-1, H3-4, H3C7, H4C13, HABP4, HAP1, HMGB1, HMGN5, HOXD9, HRAS, HSD3B1, HTR1F, HTR5A, HYDIN, IFNA6, IFNB1, IGHA1, IGHG1, IKZF4, IL36RN, ITFG2,
ITPA, KCNJ14, KDM4D, KIAA0319L, KIDINS220, KIR2DS1, KLK6, KNL1, KRR1, KRT3, KRT9, LBX1, LFNG, LHX5, LIMK1, LINC00312, LINC00328, LMAN1, LOC100130741, LOC646934, LSS, LZTS1, LZTS3, MADD, MAPK4,
MAPRE3, MIA2, MMP15, MOS, MRM1, MROH9, MTCH2, MTCL2, MTNR1B, MTOR, MXRA5, MYH13, MYO1B, NCF2, NCLN, NDUFAF5, NEUROG3, NIN, NKTR, NME1, NPAS1, NPC1L1, NRF1, NRIP2, NSD1,
NTN3, NUBPL, NUDT7, OLAH, OPRL1, OR10C1, OR12D2, OR1D2, OR1F2P, OR3A2, P2RY10, PCDHA10, PCDHA5, PCDHB11, PCDHB13, PCF11, PCNP, PDE3A, PGAM2, PHACTR4, PHLDA2, PIM2, PINK1, PLAAT4, PLCG2,
PLEKHH3, PMS1, POLR1HASP, POLR3F, POU3F1, POU3F3, POU4F3, POU5F1B, POU5F1P3, PPARG, PPEF2, PPP2R5A, PPT2, PRKACG, PSD4, PSMA1, PSMD11, PTCD3, PTPN1, PTPRF, PTTG3P, R3HDM1, RASIP1, RBBP9, RBM15B,
RBMS2, RNF2, RPL13A, RPL8, RPS13, RXFP3, SARDH, SCLY, SCNN1G, SEMA6C, SERPINF2, SETD2, SIX5, SKAP1, SLC12A8, SLC14A2, SLC25A38, SLC2A11, SLC33A1, SLC36A1, SLC49A3, SLC5A4, SLC5A5, SLC61A1, SLC67A2,
SLC9A7, SMAD6, SMC1A, SMIM7, SOD2, SP140L, SP4, SPINT2, SQSTM1, SSB, SSTR1, SYDE1, TAPBP, TARBP2, TAS2R7, TBXAS1, TCF25, TCF3, TEDAR, TEX28, TIMM10B, TLX1, TMEM222, TMEM238L, TNFSF9,
TNP1, TONSL, TOR3A, TRAV8-3, TRGV5, TRPV5, TUBA8, TUBB2A, TYMP, UBE4A, UBR5, UCP3, ULK4, UPK3B, USP49, USP5, VBP1, VPS4A, VWA7, XRCC1, ZMAT4, ZNF24, ZNF292, ZNF41, ZNF778
